Organism: Homo sapiens
Source: Harmonizome dataset Carcinogenome Chemical Perturbation Carcinogenicity Signatures
Set type: small molecule perturbation
Association: gene-small molecule perturbation associations by differential expression of gene following small molecule perturbation
Measurement: gene expression by L1000 assay

Increased expression (28):
- LCN2 (lipocalin 2)
- DDX42 (DEAD-box helicase 42)
- ADRB2 (adrenoceptor beta 2)
- HLA-DMA (major histocompatibility complex, class II, DM alpha)
- LRP10 (LDL receptor related protein 10)
- MAP7 (microtubule associated protein 7)
- OXCT1 (3-oxoacid CoA-transferase 1)
- AXIN1 (axin 1)
- ETS1 (ETS proto-oncogene 1, transcription factor)
- STXBP2 (syntaxin binding protein 2)
- PPP1R13B (protein phosphatase 1 regulatory subunit 13B)
- GSTZ1 (glutathione S-transferase zeta 1)
- AMDHD2 (amidohydrolase domain containing 2)
- SLC25A13 (solute carrier family 25 member 13)
- LOXL1 (lysyl oxidase like 1)
- KIF23 (kinesin family member 23)
- SNAP25 (synaptosome associated protein 25)
- EDN1 (endothelin 1)
- SULF1 (sulfatase 1)
- PHKA1 (phosphorylase kinase regulatory subunit alpha 1)
- HJURP (Holliday junction recognition protein)
- WDHD1 (WD repeat and HMG-box DNA binding protein 1)
- PRR15L (proline rich 15 like)
- KIF20A (kinesin family member 20A)
- EPHA3 (EPH receptor A3)
- CDC25C (cell division cycle 25C)
- GPER1 (G protein-coupled estrogen receptor 1)
- SKA1 (spindle and kinetochore associated complex subunit 1)

Decreased expression (23):
CDC20 CD320 GNAS LDHD FAIM DNAJA3 DNM1L CCP110 FBXL12 PPP2R5E UGDH TLCD3A IARS2 CASP3 TXNDC9 PLVAP MTA1 SNX11 ST6GALNAC2 DHRS7 TEX10 HERPUD1 CASP7

Set: CRCGN013_HEPG2_24H:E07
ethylene thiourea 39.4 um perturbation at 24 h in HEPG2 (Carcinogenome)
